Set: CPC013 PC3 24H-s1130-10.0
Species: Homo sapiens
Database: Enrichr library LINCS L1000 Chem Pert
Set type: genes differentially expressed after treatment with a drug or compound
Resource: https://clue.io/

Up-regulated or higher (61):
- ATP2B1 (ATPase plasma membrane Ca2+ transporting 1)
- L1CAM (L1 cell adhesion molecule)
- CLCNKB (chloride voltage-gated channel Kb)
- MTMR7 (myotubularin related protein 7)
- TM9SF1 (transmembrane 9 superfamily member 1)
- SYK (spleen associated tyrosine kinase)
- NABP1 (nucleic acid binding protein 1)
- CEP104 (centrosomal protein 104)
- NPTN (neuroplastin)
- HNRNPA3 (heterogeneous nuclear ribonucleoprotein A3)
- KRT5 (keratin 5)
- PAX4 (paired box 4)
- DYNC1LI2 (dynein cytoplasmic 1 light intermediate chain 2)
- TAF1A (TATA-box binding protein associated factor, RNA polymerase I subunit A)
- PREPL (prolyl endopeptidase like)
- FBXL12 (F-box and leucine rich repeat protein 12)
- IDH3B (isocitrate dehydrogenase (NAD(+)) 3 non-catalytic subunit beta)
- ATXN10 (ataxin 10)
- TANC2 (tetratricopeptide repeat, ankyrin repeat and coiled-coil containing 2)
- GYS1 (glycogen synthase 1)
- LDB3 (LIM domain binding 3)
- AP2S1 (adaptor related protein complex 2 subunit sigma 1)
- TBC1D1 (TBC1 domain family member 1)
- ARID5B (AT-rich interaction domain 5B)
- NOX5 (NADPH oxidase 5)
- LAMA1 (laminin subunit alpha 1)
- HUNK (hormonally up-regulated Neu-associated kinase)
- ADRA2A (adrenoceptor alpha 2A)
- CALU (calumenin)
- APMAP (adipocyte plasma membrane associated protein)
- HSP90B1 (heat shock protein 90 beta family member 1)
- CTBP2 (C-terminal binding protein 2)
- DPT (dermatopontin)
- TALDO1 (transaldolase 1)
- NPAS1 (neuronal PAS domain protein 1)
- SNAP25 (synaptosome associated protein 25)
- NOX4 (NADPH oxidase 4)
- DDX31 (DEAD-box helicase 31)
- MEIS3P1 (Meis homeobox 3 pseudogene 1)
- NCR3 (natural cytotoxicity triggering receptor 3)
- APOE (apolipoprotein E)
- CASP1 (caspase 1)
- IL17RC (interleukin 17 receptor C)
- SMC3 (structural maintenance of chromosomes 3)
- CACNG5 (calcium voltage-gated channel auxiliary subunit gamma 5)
- CYP2R1 (cytochrome P450 family 2 subfamily R member 1)
- HUS1 (HUS1 checkpoint clamp component)
- PHKB (phosphorylase kinase regulatory subunit beta)
- PTK2B (protein tyrosine kinase 2 beta)
- MAP2K2 (mitogen-activated protein kinase kinase 2)
- RTN3 (reticulon 3)
- UBQLN2 (ubiquilin 2)
- NPAS2 (neuronal PAS domain protein 2)
- EPS15 (epidermal growth factor receptor pathway substrate 15)
- HSPG2 (heparan sulfate proteoglycan 2)
- EDA (ectodysplasin A)
- TAF6 (TATA-box binding protein associated factor 6)
- UBE2C (ubiquitin conjugating enzyme E2 C)
- FOXC2 (forkhead box C2)
- NBR1 (NBR1 autophagy cargo receptor)
- GRM5 (glutamate metabotropic receptor 5)

Down-regulated or lower (56):
- ACAT1 (acetyl-CoA acetyltransferase 1)
- ADAM3A (ADAM metallopeptidase domain 3A (pseudogene))
- ADAMTS7 (ADAM metallopeptidase with thrombospondin type 1 motif 7)
- AKT3 (AKT serine/threonine kinase 3)
- ALPK3 (alpha kinase 3)
- AMACR (alpha-methylacyl-CoA racemase)
- AP3S2 (adaptor related protein complex 3 subunit sigma 2)
- ARIH2 (ariadne RBR E3 ubiquitin protein ligase 2)
- ASB1 (ankyrin repeat and SOCS box containing 1)
- ATF6 (activating transcription factor 6)
- ATP6V1D (ATPase H+ transporting V1 subunit D)
- ATXN7L1 (ataxin 7 like 1)
- BHLHE40 (basic helix-loop-helix family member e40)
- BID (BH3 interacting domain death agonist)
- C2 (complement C2)
- CALM1 (calmodulin 1)
- CASQ2 (calsequestrin 2)
- CDC6 (cell division cycle 6)
- CDK9 (cyclin dependent kinase 9)
- CEBPE (CCAAT enhancer binding protein epsilon)
- CENPN (centromere protein N)
- CHIC2 (cysteine rich hydrophobic domain 2)
- CLOCK (clock circadian regulator)
- CMKLR1 (chemerin chemokine-like receptor 1)
- CNOT4 (CCR4-NOT transcription complex subunit 4)
- COG7 (component of oligomeric golgi complex 7)
- COL19A1 (collagen type XIX alpha 1 chain)
- CSPG4 (chondroitin sulfate proteoglycan 4)
- CTR9 (CTR9 component of Paf1/RNA polymerase II complex)
- CTSD (cathepsin D)
- DAG1 (dystroglycan 1)
- DAXX (death domain associated protein)
- DEGS1 (delta 4-desaturase, sphingolipid 1)
- DLK2 (delta like non-canonical Notch ligand 2)
- ELF5 (E74 like ETS transcription factor 5)
- ELP5 (elongator acetyltransferase complex subunit 5)
- EMC9 (ER membrane protein complex subunit 9)
- EVA1B (eva-1 homolog B)
- EXOC7 (exocyst complex component 7)
- FBXO11 (F-box protein 11)
- GNPDA1 (glucosamine-6-phosphate deaminase 1)
- GPATCH3 (G-patch domain containing 3)
- GUK1 (guanylate kinase 1)
- HNRNPH2 (heterogeneous nuclear ribonucleoprotein H2)
- LINC00574 (long independently transcribed non-coding RNA 574)
- LSR (lipolysis stimulated lipoprotein receptor)
- MAPKAPK2 (MAPK activated protein kinase 2)
- OXCT1 (3-oxoacid CoA-transferase 1)
- PIN1 (peptidylprolyl cis/trans isomerase, NIMA-interacting 1)
- RECK (reversion inducing cysteine rich protein with kazal motifs)
- SCP2 (sterol carrier protein 2)
- TFDP1 (transcription factor Dp-1)
- TMCO1 (transmembrane and coiled-coil domains 1)
- TSPAN3 (tetraspanin 3)
- ZSCAN18 (zinc finger and SCAN domain containing 18)
- ZSCAN2 (zinc finger and SCAN domain containing 2)
